# GJB4

Organism: Homo sapiens
Source: Enrichr library LINCS L1000 CRISPR KO Consensus Sigs
Set type: genes differentially expressed after knockdown, knockout, mutation or overexpression of the named gene
Resource: https://maayanlab.cloud/sigcom-lincs/#/Download

Up-regulated or higher (245):
HLA-F TMT1A SAMD9 IQGAP2 CAST CPE EPB41L2 MSX1 SCGB2A1 PEG10 ISG15 NR4A2 ISLR TLE1 PTTG1IP IGFBP5 CLPX PTX3 PODXL MECOM BFAR LEPROT GOLGA2 RBM34 ARHGEF40
ACADVL HEG1 FOS ID3 FERMT1 THBS2 AHSG VCL SNX1 COL3A1 EGR1 KIF2C CA12 LOX MAN2A1 SULT1A2 TENT5A PCLAF MLXIP BST2 CXCL10 ANP32B PLS3 CFI SULT1A1
HLA-B TTR WEE1 ID1 RSAD2 CCN2 TNFSF10 RMND1 KPNB1 CDA VCAN PCOLCE CXCL8 RBP4 FOSL1 CPM TKT OXA1L U2SURP CDS2 RARRES2 TRIM22 SERPINA1 SORD GOLIM4
AHCYL1 EFHD1 OAS1 IFIT3 ECM1 IPO7 SFRP4 SERPINA5 AMOTL2 IGF1 GNAS COG7 COL9A3 XPO7 PIM1 ARG2 IFI44 PMAIP1 SP100 MMP11 OLFML2A DDX21 NFIC ADIPOR2 SLC2A3
KCNN4 RBPJ HSD11B2 KLF6 ACKR3 ST3GAL1 SCD5 TJP2 COL5A2 ITGA6 CTSZ SMAD7 CXADR XAF1 SPR ADORA2B FOSB MKNK2 FGA ZFP36 CDC14B ENPP1 COL11A1 NT5E ABHD4
COL5A1 ZMIZ1 WAC ASPN OAS3 FCGBP IFI6 CST1 SH3TC1 KRT18 HMGA2 MAFB ADM HNRNPA2B1 PHLDA2 MAGEA6 PLAUR CKB TCTA APOA2 BRD7 COL10A1 TWIST1 IFIH1 GAS1
RSL1D1 SCNN1A PNN LRRFIP1 HSPA1A PLCB4 RHOBTB3 A2M CASP10 PHLDA1 FABP4 NFKBIE CRK TNFAIP3 VEGFA MXRA5 OBSL1 PCYOX1 SCRIB ODAM LGALS3BP RGS16 OPHN1 PCNA TMEM230
HK2 NASP KIF14 COL6A1 SFRP1 MAGEA3 CEACAM1 MX1 PACSIN3 FGG ABAT PLOD2 IGF2BP2 AKAP1 IFIT1 FNDC3B IFI44L GPRC5A TM4SF1 TIMP3 MAGEA12 HNMT CFB ID4 ORM1
GPC3 SELENBP1 CRABP1 AGT SIRT3 LEF1 KYNU IFI16 IRF1 AFP LAMB1 CDH1 WNK1 FN1 PLOD3 MX2 TF ATF3 SPARC LIPG FAM13A HBEGF AKIRIN1 NUCKS1 PHACTR4
POSTN GBP1 ERBB3 CDC20 ALB ESR1 NID1 AGPS PBX3 ACOX2 FOXA2 MYH10 DNAJA1 APOH RFTN1 UBXN7 FAM120A IFITM1 NCOR2 ADD3

Down-regulated or lower (246):
SLC37A4, HMGB3, CSTA, NPTX2, TXNDC9, VWF, GPNMB, SFTPC, MGAM, EEF1E1, DEGS1, CEP70, RAB40B, ANKRD49, PDE10A, PRUNE2, SRPRB, ORC5, RARRES1, AQP4, CDCA4, VCAM1, PSAT1, MEF2C, ADIRF,
GZMA, CLC, SNCA, PPA2, ATP5ME, ME1, CD48, CD8A, TYROBP, CXCL6, KCNJ16, GUCY1B1, ATP11B, S100A8, CCNF, TSPYL5, S100P, SLC25A17, LYVE1, PTGDS, PREPL, INA, GNG11, ZNF184, ZSCAN16,
ATP2B1, MAP3K5, CHCHD7, SCGB1A1, PERP, QSOX1, HOPX, CFD, SRC, AKR1B1, ODC1, SLC75A1, TARP, CGRRF1, CYBA, GZMK, COLEC11, FABP7, SI, CARMIL1, TLE4, IRX5, NRP1, C7, LAMP5,
FABP6, ALOX5, SLC3A1, ITGA8, WTAP, BET1, AGR2, CDKN3, CCL19, CXCL5, LDB2, APOD, MMP1, HLA-DOB, DEFA5, SDHAF3, CD2, SST, HOXC6, MMRN1, PLCB1, SLC25A14, GALNT11, TBX2, TMEM106B,
PKIG, MYT1L, ALOX15B, ANKRD10, CYB5A, DRG1, YEATS4, ENPP4, KRT6A, FLRT3, QPCT, LBP, REG1A, AADAC, RNASE2, ARHGAP29, E2F2, DLD, DEFA6, RNASEH2B, PPP3CB, IFT27, PIN1, FEZ1, TEX30,
ARPP21, MS4A3, TPSAB1, RBKS, CCL18, NPY, HYOU1, RPP40, REG1B, SYNE1, AKR7A2, POMZP3, MYBPC1, GALC, POP7, WASF1, IFNG, SOSTDC1, ENPEP, CST7, TIMM9, PTGS2, CSGALNACT1, AKR1B10, AQP3,
STAT4, ADI1, PPP1R3C, AKR7A3, ATXN10, S100A2, LSM5, HPGD, ATP2B2, CDH6, JCHAIN, DOCK4, RNASE1, CXCL12, RNASE3, SLC38A1, CRIP2, SLC17A3, C1QB, CRYM, TSPAN13, ACKR1, CITED2, CPA3, CALML5,
PDE4B, RNF167, TP63, TMSB15A, VRK1, GNB2, MAOA, NNMT, GULP1, BMP6, MAGED1, ABCC4, POLE2, REG3A, ATP8A1, SPINK2, BABAM2, BANK1, CTSG, FCGR2B, EFNB2, SNAP25, FAM3C, NSG2, HAUS3,
THAP12, TPSB2, THAP1, MRPL49, NUDT11, GALNT14, PRG2, RPL36, GPM6A, KLHL21, CTSW, FIS1, ADAMDEC1, KRT10, NETO2, PCLO, CDH5, SACS, KLRK1, DES, GPR137B, PCSK1, DEFA4, NKG7, TRIM36,
NUP58, PENK, TMOD1, ACACA, PDE4D, FGF13, CEP57, SFN, NTS, DEFB1, MPHOSPH9, HOXC10, DCLK1, NR1H4, SYT1, HSD11B1, CAV2, IKZF1, P2RY14, SFTPA2, DKK3
